# novobiocin-2990

Organism: Homo sapiens
Source: Harmonizome dataset CMAP Signatures of Differentially Expressed Genes for Small Molecules
Set type: small molecule perturbation
Association: gene-small molecule associations by differential expression of gene following small molecule perturbation
Measurement: gene expression by microarray

Increased expression (98):
CRP, CD163, TMEM51, KHK, LIMS2, AAK1, KCNAB3, WDR59, KLK10, ATP9A, MYOZ3, OPCML, PICK1, SHMT1, TNFAIP1, IL36RN, VAMP5, SOX21, CCDC181, HOXB1, CCDC87, PSG4, MYOD1, CDH4, VCX2,
KRT14, HSD3B2, EDA, ZCCHC4, CNOT9, TEX13A, TDRD1, PPP4R3B, LY6G6C, SIX2, SLC4A8, ZBTB20, VPS9D1, DHODH, APC2, BEND5, MYBPC2, HIPK3, ELK3, OR10C1, DOK3, ART4, MUC1, PACRG, APOBEC2,
PNPLA4, MFAP3L, ZNF154, EPO, ROM1, EGLN3, TMEM53, BMP7, PCDHGA8, ZBTB17, PVR, HLA-F, RHBG, BPI, RNGTT, CFAP74, CASZ1, RNF122, CCNK, SNTB2, EMC3, LRRN2, CEP112, SPRR2B, WDR1,
ONECUT2, DDAH2, BCL2L1, SIM2, SLC17A7, MAP3K6, MED14, GMPR, PTHLH, KRT23, MNMIP1, GLRX3, CMAHP, MTARC1, ARTN, KIR2DL1, DDX31, LARP6, MYL10, CPN2, LIMD2, TPM3, SLC10A1

Decreased expression (100):
ABL2, ADGB, ADGRE2, AGPAT4, AKTIP, ANXA2P3, APBB1IP, BNC2, BTBD18, BTBD8, BTF3P11, C3orf18, CACNB4, CCDC85C, CD82, CDHR2, CDKL3, CEP72, CHML, CST1, CTSD, CXCL2, DDX54, DFFB, DPYS,
EBF2, ELOA2, FHIT, FHL3, FKBP14, FOXRED2, GAREM1, GIPC1, GNG11, GNRH1, H1-3, H2AC14, H3C10, HDAC7, HOXC8, ICAM4, IFIT1, IFIT2, IFT54, IL2, JAM3, JPH3, KANSL1L, KIAA0753, KPTN,
LTA, LTBP2, MAGEH1, MAP3K8, MAP6D1, MBL1P, MICAL3, MINAR1, MOCS3, MYH4, NCKAP1L, NINJ2, NMUR1, NNAT, PCBP4, PIK3R2, PKD2L2, PLA2G3, PLCB3, PLEKHS1, PLPPR1, PLS1, PMP22, POTEKP, PRSS53,
RAB17, RAB40A, RAC3, RPAP1, SCRT1, SETD1A, SLC16A6, SLC25A22, SLC3A1, SLC68A1, SLITRK5, SRPX, STAT5A, TAS2R10, TCHH, TFDP3, TIMP2, TMEM184C, TNNT1, UNC13A, USP5, XAB2, ZC3H12A, ZNF155, ZNF81
